Screen: Cell-essential genes and growth restrictive genes in SEM
Species: Homo sapiens
Database: BioGRID ORCS
Description: Genes with a negative log-fold change are essential in a B-ALL cell line, genes with a positive log-fold change confer a proliferative advantage upon KO in a B-ALL cell line
Cells: SEM (Lymphoma or Leukaemia Cell Line)
Setup: Timecourse, 14 Doublings
Phenotype: cell proliferation
Library: Human Improved Genome-wide Knockout CRISPR Library (CRISPRn, knockout, Cas9)
Format: Pool, positive and negative selection
Genes scored: 884
Analysis: MaGeCK
Study: Lalonde ME (2023), PMID 36134452

Hits (884):
H2BC4 H2BC9 H2AC16 H2AC14 RPL8 DNAJC9 H2BC7 RPL37A RPL13 CDK6 RUNX1 HSPD1 CCND3 ATP6V0C POP5 GPN2 PGAM1 SBDS POLR2L SRSF3 LSM7 CDC7 SNU13 EXOSC6 PAK1IP1
RRM2 RPS20 EBF1 H2AC15 FNTB RPS19 PSMA6 SF3B5 PRPF19 GAPDH LTO1 RACK1 RPS3 TINF2 ERH DDX56 SNRPF RPL23 PSMA3 PCNA PPP2CA RPL36 OGT RPL10A VMA22
SNRPD3 NIFK FLT3 POLR1F ALG2 LRR1 RPP25L WDR77 RPL5 RPA3 TUBB RPA1 NCBP1 EIF1AX RPS8 TYMS DHX9 TXNL4A SCAP CFL1 ORC6 H2AC17 CCT4 ISCU RPS5
H2BC11 PRELID1 RPL18A RPL15 CENPA SOD2 CPSF3 ABCE1 AURKB RPL27A AARS1 RPL3 SRSF2 PSMB3 EEF2 RPS12 PSMB4 SF3B3 OIP5 RPL31 GART BCL2 MYC PSMG4 DHODH
PHF5A ADSL GRWD1 FANCI CLTC MCM7 UBE2I IFITM3 RPL11 FPGS MED20 POLR2H CDS2 ELOB AHCY ATP6V0D1 GINS2 PDCD2 PRMT1 RPE RPAP1 IMP3 KIF23 PLK1 SMU1
MTHFD1 MARS1 FARSB MCM6 PISD SARS1 RPL14 RPS18 MED11 MED28 TUT1 CTPS1 NMNAT1 ESPL1 SF3A3 SNRNP25 MARS2 UROD PRELID3B TSR2 RPP21 CDC20 NRDE2 RNF20 H2BC3
RPLP2 ATP6V1A RPS7 RFC4 DBR1 FAU CENPN MT1E ARMC7 UBA52 DUT DHDDS EIF4A3 DKC1 EIF3B GTPBP4 SRSF1 EIF6 RBMX SAE1 FDPS ZBTB11 PPIL2 PHB2 NOL6
YRDC CDC37 RRM1 NUDT21 PRPF38A PPP4C NEDD8 ATP6AP2 SDHC PDPK1 H2BC5 HEATR1 LONP1 CDC27 SRP54 CIAO1 POLD2 XRCC6 SLC20A1 PRPF31 DYNLRB1 MCM2 UBL5 PPAT PAFAH1B1
PCBP1 TOMM22 FKBP1A RPA2 LSM4 IMPDH2 MED23 DNM2 RNASEH2A TPT1 PWP2 ERCC3 BIRC5 UBTF LIAS PSMA5 PSMD3 EIF3F HNRNPK TIMM13 EIF1 CSNK1A1 NIP7 DDX20 TRMT6
NOP16 NAA20 ACTL6A RPLP1 UTP20 KIF11 FDXR GARS1 PSMD12 CTDP1 CHMP2A TONSL TRMT112 PTPMT1 PSMC4 RANGAP1 EIF3I LSM2 SPC24 RPF2 SF3B6 USP39 COPS5 RPS23 YARS1
DHX37 COPB2 WDR33 MRPL34 TRIAP1 RFC5 ERCC2 PSMD11 GTF2H3 RBM14 CDC123 PPCS EIF5A COX6B1 GTF2A2 DTL EXOSC2 GLRX5 CARM1 SEH1L EIF3C RBBP4 IGBP1 TUBGCP4 MEF2C
RAD51C SNRPD1 H2AC12 PAM16 RPS11 POLR2C TTC1 PGK1 PSMG3 DNLZ CDC5L SAP18 ATR CFAP298 EPRS1 ACO2 CMPK1 GPX4 PTPN23 CHMP4B LAGE3 DR1 RPS9 VHL HUS1
COG4 H3C14 GTF3C5 HNRNPL HSPA9 FDX2 ABT1 SUPT16H PRMT5 PSMC2 NHP2 TBCD CAPZB SEC61A1 ATP6V1G1 XAB2 RFWD3 HJURP RRP9 POT1 TICRR PSMD1 SRSF7 RTEL1 PRIM1
PSMB1 RPL18 CCT7 SRSF11 FBXW11 SPOUT1 POLR3C EP300 ANKLE2 CDC42 SUPT5H CENPM ZRSR2 CAD CDT1 LUC7L3 PUF60 MYB NCAPG AP2S1 RPS21 COPA MBTPS1 SRSF6 TPI1
COPS6 NAMPT ARFRP1 NAA50 XRCC3 TTC27 PFDN2 FANCA GSPT1 LIPT2 SMARCB1 RPS24 DTYMK TSLIG1 TAF10 ELP6 AMD1 RCC1 PTPA POP7 MVD HSPA8 TBCB ABCF1 UFD1
SEPHS2 RAMAC EIF2B4 HARS1 VMP1 SNRNP200 LPAR5 ZPR1 IARS1 SLC35B1 NUDC UPF1 PAF1 OGDH PKMYT1 TRNT1 INTS11 MCM5 CLNS1A TBL3 NARS1 RTCB ATXN7L3 WDR43 GNB1L
EXOSC4 TP53RK WDR55 WDHD1 DGCR8 POLA2 RINT1 CLP1 TRAPPC5 PAX5 EMC3 PGD FANCD2 ELL NUDCD3 POLD1 GMPS NOP58 BANF1 VCP SNRPD2 TAF6 MSTO1 SUPT6H TANGO6
GFER NUCLEOLIN MED24 CPSF4 NUS1 TSG101 VPS28 ABCB7 FDFT1 LAS1L ENO1 CARS1 DPAGT1 RFC2 CIT LYRM4 UTP11 CDC16 POLR2F SACM1L SF3B4 DHX33 ATP5F1A GMPPB YARS2
EEFSEC NDOR1 RSL1D1 ALG1 TOP3A OSGEP PPAN ATP6V0A2 PSMA7 POLR3K NPLOC4 TXNL4B POLR1E PCID2 CNOT3 TBP VARS2 RPAIN METTL14 MRPS21 CDK1 POLR3A SNRNP35 MED4 MRPL28
RIOK2 TLK2 MAK16 NELFCD CCDC47 KIFBP CERS2 RPS16 DDX10 CDC23 MCL1 DIMT1 ELP1 RTF2 RRS1 PHB1 SNAPC4 PPP1R8 RNF113A DOLK HYPK COQ4 GEMIN6 TRA2B PRPF6
EIF2B1 POLR2A MEPCE NAT10 HSD17B12 ANAPC10 NUBP1 EIF3D WDR82 FARSA MAD2L2 TECR GTF3C2 BTAF1 HNRNPH1 WDR25 SCD CBFB SNRNP27 MED27 MFAP1 CCNK SNRPB ATP5F1B GRB2
SDE2 AAMP IPO13 TUBA1B POLR1H ZBTB35 BPTF EIF3G LIG1 WDR20 BRD4 DLST NUP155 WDR18 MED22 LSM10 WDR74 NOC4L RBBP6 ATP5MF MYBBP1A EFL1 PABPN1 RNPC3 MECR
FAM50A DHPS MRPL43 DDX54 INTS1 RPL13A SF1 SART1 MIOS LSG1 GEMIN7 MCM3 ARL2 SEC13 RAP1B ZBTB17 LARS2 AP2M1 EXOSC8 YY1 PSMB6 UTP4 ELP5 VPS16 CDC45
COASY BRF1 COQ2 SYS1 PSMD2 KDM5C SF3B2 CIAO2B CENATAC EXOC3 MED9 HINFP EMC8 DOHH ZEB2 ISCA2 CIAO3 PMPCA ROMO1 TEN1 H2AC18 SRF WDR1 NOB1 TUFM
GEMIN4 NUP133 NUP93 POLR3B U2AF2 FEN1 NOL12 RPL19 RUVBL2 NCAPD2 NUP160 PFDN6 CSTF3 TSEN54 HTATSF1 TTC4 COG8 POLR2E STK11 EXOSC3 BCS1L MOCS3 MFN2 MRPL10 ZNHIT2
NELFA CDIPT EMC4 CTU2 TAF1C SINHCAF ISG20L2 MCM4 MCM3AP LETM1 GTF3C4 DDOST TELO2 DHX16 NCAPG2 UBE2C NR2C2AP F8A3 NCBP2 CRCP IREB2 PRPF8 KAT8 CYC1 TIMM44
ATP6V0B EIF3A PARS2 DDX49 DCTN4 GNL3 PSMB2 NCLN CLSPN MAX H2AC7 KARS1 PKM CSE1L GPKOW MRPS18A IK COG3 PELO PTAR1 EMC6 TTI1 NLE1 PGS1 MRPS34
NCAPH POM121C MDN1 TFB2M INCENP SRBD1 MED18 ERCC1 FAAP100 GRPEL1 DDX41 GLRX3 DDX46 SNUPN COPB1 UTP6 SBNO1 GATB HCFC1 WDR75 BRF2 PRPF4 EP400 ITPK1 TOP2A
RHOA POLR2G NFS1 MTG2 INTS9 TWNK RPP38 MRGBP AQR DCTN3 SART3 DYNC1H1 ACIN1 SCO2 HIRA TRIR VPS53 ARCN1 CCT3 POLR2I PDCD7 EFR3A GNL2 SNF8 CLASRP
UMPS ATRX CHERP TTC7A DHX8 HDAC3 ANAPC1 EIF2B2 WDR70 MNT BRMS1 TRAPPC1 CHAF1A E4F1 MRPL36 MED26 EXOC5 TEDC2 DEXI GEMIN8 IMP4 BAK1 DMAP1 SHQ1 SYMPK
TMED10 GET3 RPL28 TTI2 SMC1A YKT6 TFDP1 HEXIM1 CKAP5 SSU72 KNTC1 PFN1 OGA URM1 SLC25A1 TAF6L PNN ZFX USP5 MED15 UBE2M CCNA2 ILF3 WDR24 H3C11
MRPL55 TRMT5 ACLY CTC1 GAK BOP1 COG7 VMA12 SARS2 METTL3 PSMC3 C9orf78 GNB1 DAXX MRPL44 SIN3A RAD21 POP1 NAA15 TIMM22 TACC3 MRPS25 MYBL2 SLC39A7 PTCD3
SMG5 PRPF38B DDX42 NOP56 PELP1 SETD2 SFSWAP G6PD TAF1 ALYREF SLC3A2 MRPL21 MRPS26 YJU2B UTP23 TIMM29 DDX27 CWC22 MTA2 TCF3 RIC8A STAG2 UTP25 ADAT3 SPTSSA
COG1 KIAA2013 ZNF574 H3C8 PPP1R14B EAPP SNAPC2 NUMA1 SRPRA UQCRC1 ELAC2 DPF2 ST3GAL1 OAZ1 NELFE ARPC4 CPOX BLTP2 SDHAF2 WDR59 TFIP11 NOP9 FLII IKZF1 TPR
NCAPH2 RABL2B CHTOP POLRMT ZBTB7A PNKP NFRKB SCRIB POLG2 SNX15 TUBB3 MICOS13 KRABD4 CRLS1 IRF2BP2 MRPS12 SUGP1 USE1 HMGA1 DNAJC11 USP10 RAB5IF MZF1 SCNN1D QRICH1
YPEL5 NDUFAF8 ANAPC11 PTH2 NR2F1 ZXDB HOXA4 DDIT4 USP9Y
